Set: CPC019 HT29 6H-BRD-K74486276-10.0
Species: Homo sapiens
Database: Enrichr library LINCS L1000 Chem Pert
Set type: genes differentially expressed after treatment with a drug or compound
Resource: https://clue.io/

Up-regulated or higher (29):
- ADH5 (alcohol dehydrogenase 5 (class III), chi polypeptide)
- ALOX5AP (arachidonate 5-lipoxygenase activating protein)
- ARHGAP28 (Rho GTPase activating protein 28)
- ASAP3 (ArfGAP with SH3 domain, ankyrin repeat and PH domain 3)
- AURKA (aurora kinase A)
- BBIP1 (BBSome interacting protein 1)
- C6orf47 (chromosome 6 open reading frame 47)
- CA12 (carbonic anhydrase 12)
- CDK2 (cyclin dependent kinase 2)
- CLN3 (CLN3 lysosomal/endosomal transmembrane protein, battenin)
- CLPX (caseinolytic mitochondrial matrix peptidase chaperone subunit X)
- COL19A1 (collagen type XIX alpha 1 chain)
- CPNE6 (copine 6)
- CR2 (complement C3d receptor 2)
- CRK (CRK proto-oncogene, adaptor protein)
- CRNN (cornulin)
- DHRS2 (dehydrogenase/reductase 2)
- DNAH3 (dynein axonemal heavy chain 3)
- DOCK6 (dedicator of cytokinesis 6)
- DRAM1 (DNA damage regulated autophagy modulator 1)
- DSG2 (desmoglein 2)
- EP400 (E1A binding protein p400)
- ERG28 (ergosterol biosynthesis 28 homolog)
- ICAM3 (intercellular adhesion molecule 3)
- MSH6 (mutS homolog 6)
- NOTCH1 (notch receptor 1)
- NRF1 (nuclear respiratory factor 1)
- NRSN2 (neurensin 2)
- NRTN (neurturin)

Down-regulated or lower (14):
PTMA RECK HMOX1 TAFAZZIN SERPINB13 ST7 L1CAM CHML FHL2 CCNC PLCB3 AQP1 WASHC3 ZNRF4
